Organism: Homo sapiens
Source: Harmonizome dataset Tahoe Therapeutics Tahoe 100M Perturbation Atlas
Set type: drug perturbation
Association: gene-drug perturbation associations by differential expression of gene following drug perturbation
Measurement: gene expression by RNA-seq

Increased expression (100):
- EXT1 (exostosin glycosyltransferase 1)
- CYP3A5 (cytochrome P450 family 3 subfamily A member 5)
- MYH14 (myosin heavy chain 14)
- TRPS1 (transcriptional repressor GATA binding 1)
- LMO7 (LIM domain 7)
- PTPRK (protein tyrosine phosphatase receptor type K)
- ATXN1 (ataxin 1)
- FNDC3B (fibronectin type III domain containing 3B)
- CCSER1 (coiled-coil serine rich protein 1)
- LAMA4 (laminin subunit alpha 4)
- IGF2BP2 (insulin like growth factor 2 mRNA binding protein 2)
- PDE4D (phosphodiesterase 4D)
- KRT20 (keratin 20)
- FRY (FRY microtubule binding protein)
- PDLIM5 (PDZ and LIM domain 5)
- DST (dystonin)
- GMDS (GDP-mannose 4,6-dehydratase)
- KRT18 (keratin 18)
- ABTB2 (ankyrin repeat and BTB domain containing 2)
- GCNT3 (glucosaminyl (N-acetyl) transferase 3, mucin type)
- SMAD3 (SMAD family member 3)
- PITPNC1 (phosphatidylinositol transfer protein cytoplasmic 1)
- SLC12A2 (solute carrier family 12 member 2)
- SNTB1 (syntrophin beta 1)
- ARHGEF28 (Rho guanine nucleotide exchange factor 28)
- NAALADL2 (N-acetylated alpha-linked acidic dipeptidase like 2)
- TAS2R14 (taste 2 receptor member 14)
- AGAP1 (ArfGAP with GTPase domain, ankyrin repeat and PH domain 1)
- ATP1B1 (ATPase Na+/K+ transporting subunit beta 1)
- CTBP2 (C-terminal binding protein 2)
- TMEM65 (transmembrane protein 65)
- SLC2A1 (solute carrier family 2 member 1)
- PLK2 (polo like kinase 2)
- FOSB (FosB proto-oncogene, AP-1 transcription factor subunit)
- SERPINA1 (serpin family A member 1)
- PTK2 (protein tyrosine kinase 2)
- PRELID2 (PRELI domain containing 2)
- KLF5 (KLF transcription factor 5)
- NFIA (nuclear factor I A)
- DGKH (diacylglycerol kinase eta)
- PICALM (phosphatidylinositol binding clathrin assembly protein)
- ERRFI1 (ERBB receptor feedback inhibitor 1)
- MBNL1 (muscleblind like splicing regulator 1)
- KMT2C (lysine methyltransferase 2C)
- ARHGAP26 (Rho GTPase activating protein 26)
- HKDC1 (hexokinase domain containing 1)
- FNIP1 (folliculin interacting protein 1)
- MBD5 (methyl-CpG binding domain protein 5)
- NSMCE2 (NSE2 SUMO ligase component of SMC5/6 complex)
- AKAP13 (A-kinase anchoring protein 13)
- CHD7 (chromodomain helicase DNA binding protein 7)
- ZSWIM6 (zinc finger SWIM-type containing 6)
- KDM6A (lysine demethylase 6A)
- DIAPH2 (diaphanous related formin 2)
- MYO6 (myosin VI)
- LAMB3 (laminin subunit beta 3)
- POF1B (POF1B actin binding protein)
- ARHGAP32 (Rho GTPase activating protein 32)
- PDZD8 (PDZ domain containing 8)
- KRT8 (keratin 8)
- AFDN (afadin, adherens junction formation factor)
- PRKN (parkin RBR E3 ubiquitin protein ligase)
- ARGLU1 (arginine and glutamate rich 1)
- HIVEP2 (HIVEP zinc finger 2)
- ETV6 (ETS variant transcription factor 6)
- CHD1 (chromodomain helicase DNA binding protein 1)
- MYADM (myeloid associated differentiation marker)
- LRBA (LPS responsive beige-like anchor protein)
- NTN4 (netrin 4)
- ZBTB20 (zinc finger and BTB domain containing 20)
- NR6A1 (nuclear receptor subfamily 6 group A member 1)
- SLC7A1 (solute carrier family 7 member 1)
- OGT (O-linked N-acetylglucosamine (GlcNAc) transferase)
- BCAS1 (brain enriched myelin associated protein 1)
- NEDD4L (NEDD4 like E3 ubiquitin protein ligase)
- MAGI3 (membrane associated guanylate kinase, WW and PDZ domain containing 3)
- SLC45A4 (solute carrier family 45 member 4)
- PRR5L (proline rich 5 like)
- EEPD1 (endonuclease/exonuclease/phosphatase family domain containing 1)
- SORL1 (sortilin related receptor 1)
- ANKRD11 (ankyrin repeat domain 11)
- BAIAP2L1 (BAR/IMD domain containing adaptor protein 2 like 1)
- MYO5B (myosin VB)
- TM4SF4 (transmembrane 4 L six family member 4)
- NHS (NHS actin remodeling regulator)
- SLTM (SAFB like transcription modulator)
- EGFR (epidermal growth factor receptor)
- EPS8L1 (EPS8 signaling adaptor L1)
- MECOM (MDS1 and EVI1 complex locus)
- TRAPPC9 (trafficking protein particle complex subunit 9)
- PEAK1 (pseudopodium enriched atypical kinase 1)
- ATXN7L1 (ataxin 7 like 1)
- SGMS2 (sphingomyelin synthase 2)
- TJP1 (tight junction protein 1)
- CD55 (CD55 molecule (Cromer blood group))
- PLOD2 (procollagen-lysine,2-oxoglutarate 5-dioxygenase 2)
- SFPQ (splicing factor proline and glutamine rich)
- CCDC91 (coiled-coil domain containing 91)
- TNFRSF21 (TNF receptor superfamily member 21)
- DNAJC10 (DnaJ heat shock protein family (Hsp40) member C10)

Decreased expression (100):
GAPDH FTL RPS6 RPLP1 PABPC1 HSP90B1 RPS19 ACTG1 NDRG1 HSPA5 RPL23 POTEF RPL35A RPL34 RPS13 EIF1 RPS11 TPT1 TMSB10 RPS23 RPS8 RPS5 RPLP2 LYZ RPL8
RPL11 PTMA RPLP0 RPS21 RPL28 RPS16 LOC112694756 S100A10 TXNRD1 ITPKC EGR1 RPL31 PPDPF EEF2 RPL19 RPS24 UBC RPL12 FTH1 RPL9 RPL13A RPS14 HMGB1 YBX1 GOLGA4
S100A6 ATP5F1E RPS29 TAX1BP1 B2M NAMPT RPL27A TOP2A RPS15 NUCKS1 RPL32 ASTN2 MKI67 RPL5 GCLC SEPTIN7 P4HB GNAS CENPF RPL35 MYL12B RPL36 ITGB1 RAD21 VIM
RPS25 ARL6IP1 RPS27A RPL38 CANX ERO1A HNRNPA2B1 HMGA1 DEK RPL37 PLAUR UBE2B RAB1A GARS1 PNRC1 FOSL1 RPL36A RPL7 PGK1 POMP PIK3C2A H1-0 PSMA7 MT2A MYL12A

Set: Ralimetinib dimesylate_HT-29
Ralimetinib dimesylate perturbation in HT-29 cell line (Tahoe Therapeutics)
